# T cell proliferation genes or proliferation inhibition genes in CD8+ T s (primary-derived)

Organism: Homo sapiens
Source: BioGRID ORCS
Library: CRISPRn targeted library (Marson, 2019) (CRISPRn, knockout, Cas9)
Format: Pool, phenotype screen
Genes scored: 1210
Analysis: MaGeCK
Hit criterion: Score.2 (p-Value) < 0.05 OR Score.4 (p-Value) < 0.05
Study: Shifrut E (2018), PMID 30449619

in order to screen primary human T cells the authors introduce traceable sgRNA cassettes by lentivirus followed by electroporation with Cas9 protein, this technique is termed SLICE in their paper|authors use fluorescent dye (CFSE) to differentiate proliferating cells

Hits (113):
- CD3D (CD3 delta subunit of T-cell receptor complex): MaGeCK Score 1.57e-06
- SUN2 (Sad1 and UNC84 domain containing 2): MaGeCK Score 0.000223
- LCP2 (lymphocyte cytosolic protein 2): MaGeCK Score 0.000409
- IFNGR1 (interferon gamma receptor 1): MaGeCK Score 0.000537
- CD46 (CD46 molecule): MaGeCK Score 0.000851
- CD14 (CD14 molecule): MaGeCK Score 0.00104
- SEPTIN2 (septin 2): MaGeCK Score 0.00106
- TNFRSF9 (TNF receptor superfamily member 9): MaGeCK Score 0.00109
- ITK (IL2 inducible T cell kinase): MaGeCK Score 0.00147
- CD164 (CD164 molecule): MaGeCK Score 0.00163
- THEMIS2 (thymocyte selection associated family member 2): MaGeCK Score 0.00179
- ACVR1 (activin A receptor type 1): MaGeCK Score 0.00192
- FZD3 (frizzled class receptor 3): MaGeCK Score 0.00227
- ITGA7 (integrin subunit alpha 7): MaGeCK Score 0.00313
- NFKB1 (nuclear factor kappa B subunit 1): MaGeCK Score 0.00368
- SCNN1G (sodium channel epithelial 1 subunit gamma): MaGeCK Score 0.00383
- SEPTIN6 (septin 6): MaGeCK Score 0.0045
- IL18R1 (interleukin 18 receptor 1): MaGeCK Score 0.0046
- NTSR1 (neurotensin receptor 1): MaGeCK Score 0.00463
- LRRTM1 (leucine rich repeat transmembrane neuronal 1): MaGeCK Score 0.00498
- CARD11 (caspase recruitment domain family member 11): MaGeCK Score 0.00531
- MPZL2 (myelin protein zero like 2): MaGeCK Score 0.00538
- CD96 (CD96 molecule): MaGeCK Score 0.00613
- CD8A (CD8 subunit alpha): MaGeCK Score 0.00665
- HMGB1 (high mobility group box 1): MaGeCK Score 0.00694
- FYB1 (FYN binding protein 1): MaGeCK Score 0.00727
- INPP5D (inositol polyphosphate-5-phosphatase D): MaGeCK Score 0.00775
- CD28 (CD28 molecule): MaGeCK Score 0.00857
- SLC8B1 (solute carrier family 8 member B1): MaGeCK Score 0.00907
- B2M (beta-2-microglobulin): MaGeCK Score 0.00938
- TNFRSF21 (TNF receptor superfamily member 21): MaGeCK Score 0.00993
- HLA-DRB1 (major histocompatibility complex, class II, DR beta 1): MaGeCK Score 0.0102
- CNTNAP2 (contactin associated protein 2): MaGeCK Score 0.0102
- CXCR1 (C-X-C motif chemokine receptor 1): MaGeCK Score 0.011
- PSMD6 (proteasome 26S subunit, non-ATPase 6): MaGeCK Score 0.0118
- ATP1B3 (ATPase Na+/K+ transporting subunit beta 3): MaGeCK Score 0.0122
- ANTXR2 (ANTXR cell adhesion molecule 2): MaGeCK Score 0.0126
- CD6 (CD6 molecule): MaGeCK Score 0.0131
- P2RY1 (purinergic receptor P2Y1): MaGeCK Score 0.0143
- CRYAB (crystallin alpha B): MaGeCK Score 0.0145
- RELA (RELA proto-oncogene, NF-kB subunit): MaGeCK Score 0.0151
- BCL10 (BCL10 immune signaling adaptor): MaGeCK Score 0.0155
- ADORA2A (adenosine A2a receptor): MaGeCK Score 0.0159
- THBD (thrombomodulin): MaGeCK Score 0.0162
- PFN1 (profilin 1): MaGeCK Score 0.0166
- IL1RAPL2 (interleukin 1 receptor accessory protein like 2): MaGeCK Score 0.0167
- NT5E (5'-nucleotidase ecto): MaGeCK Score 0.0172
- ADAM9 (ADAM metallopeptidase domain 9): MaGeCK Score 0.0174
- ADIPOQ (adiponectin, C1Q and collagen domain containing): MaGeCK Score 0.0175
- PTGFRN (prostaglandin F2 receptor inhibitor): MaGeCK Score 0.0179
- CDC50A (cell division cycle 50 P4-ATPase accessory subunit A): MaGeCK Score 0.0183
- UNC5D (unc-5 netrin receptor D): MaGeCK Score 0.0184
- OR2A4 (olfactory receptor family 2 subfamily A member 4): MaGeCK Score 0.0189
- MRC2 (mannose receptor C-type 2): MaGeCK Score 0.0191
- TM2D1 (TM2 domain containing 1): MaGeCK Score 0.0242
- SDC3 (syndecan 3): MaGeCK Score 0.0588
- DUSP22 (dual specificity phosphatase 22): MaGeCK Score 0.0989
- PDIA4 (protein disulfide isomerase family A member 4): MaGeCK Score 0.125
- LMAN2L (lectin, mannose binding 2 like): MaGeCK Score 0.179
- CXCR3 (C-X-C motif chemokine receptor 3): MaGeCK Score 0.22
- PDPK1 (3-phosphoinositide dependent protein kinase 1): MaGeCK Score 0.24
- CD226 (CD226 molecule): MaGeCK Score 0.253
- PTEN (phosphatase and tensin homolog): MaGeCK Score 0.254
- CANX (calnexin): MaGeCK Score 0.259
- CD5 (CD5 molecule): MaGeCK Score 0.32
- PKD1L3 (polycystin 1 like 3, transient receptor potential channel interacting): MaGeCK Score 0.331
- TNN (tenascin N): MaGeCK Score 0.363
- GOLM1 (golgi membrane protein 1): MaGeCK Score 0.388
- KLRD1 (killer cell lectin like receptor D1): MaGeCK Score 0.449
- CHUK (component of inhibitor of nuclear factor kappa B kinase complex): MaGeCK Score 0.453
- HILPDA (hypoxia inducible lipid droplet associated): MaGeCK Score 0.485
- EPCAM (epithelial cell adhesion molecule): MaGeCK Score 0.494
- CHRNB2 (cholinergic receptor nicotinic beta 2 subunit): MaGeCK Score 0.511
- CLPTM1 (CLPTM1 regulator of GABA type A receptor forward trafficking): MaGeCK Score 0.532
- KCNC1 (potassium voltage-gated channel subfamily C member 1): MaGeCK Score 0.555
- PSMC2 (proteasome 26S subunit, ATPase 2): MaGeCK Score 0.577
- CXADR (CXADR cell adhesion molecule): MaGeCK Score 0.589
- UBASH3A (ubiquitin associated and SH3 domain containing A): MaGeCK Score 0.606
- BCAM (basal cell adhesion molecule (Lutheran blood group)): MaGeCK Score 0.61
- SPOCK2 (SPARC (osteonectin), cwcv and kazal like domains proteoglycan 2): MaGeCK Score 0.661
- GGT6 (gamma-glutamyltransferase 6): MaGeCK Score 0.67
- B3GNT2 (UDP-GlcNAc:betaGal beta-1,3-N-acetylglucosaminyltransferase 2): MaGeCK Score 0.674
- FURIN (furin, paired basic amino acid cleaving enzyme): MaGeCK Score 0.676
- ATP6AP2 (ATPase H+ transporting accessory protein 2): MaGeCK Score 0.737
- ADAM2 (ADAM metallopeptidase domain 2): MaGeCK Score 0.739
- S1PR4 (sphingosine-1-phosphate receptor 4): MaGeCK Score 0.754
- CLEC2B (C-type lectin domain family 2 member B): MaGeCK Score 0.77
- NDE1 (nudE neurodevelopment protein 1): MaGeCK Score 0.797
- PSME3 (proteasome activator subunit 3): MaGeCK Score 0.82
- GPR35 (G protein-coupled receptor 35): MaGeCK Score 0.848
- NGFR (nerve growth factor receptor): MaGeCK Score 0.85
- CCR10 (C-C motif chemokine receptor 10): MaGeCK Score 0.859
- FAM89B (family with sequence similarity 89 member B): MaGeCK Score 0.87
- PSMD9 (proteasome 26S subunit, non-ATPase 9): MaGeCK Score 0.875
- KCNJ5 (potassium inwardly rectifying channel subfamily J member 5): MaGeCK Score 0.877
- PSMD14 (proteasome 26S subunit, non-ATPase 14): MaGeCK Score 0.88
- CUBN (cubilin): MaGeCK Score 0.882
- ST3GAL1 (ST3 beta-galactoside alpha-2,3-sialyltransferase 1): MaGeCK Score 0.897
- GPRC6A (G protein-coupled receptor class C group 6 member A): MaGeCK Score 0.906
- VAMP4 (vesicle associated membrane protein 4): MaGeCK Score 0.911
- TRPC4 (transient receptor potential cation channel subfamily C member 4): MaGeCK Score 0.922
- ACKR3 (atypical chemokine receptor 3): MaGeCK Score 0.958
- S1PR1 (sphingosine-1-phosphate receptor 1): MaGeCK Score 0.975
- PSMD10 (proteasome 26S subunit, non-ATPase 10): MaGeCK Score 0.976
- GATA3 (GATA binding protein 3): MaGeCK Score 0.979
- ARSB (arylsulfatase B): MaGeCK Score 0.99
- CBLB (Cbl proto-oncogene B): MaGeCK Score 0.991
- PSMA7 (proteasome 20S subunit alpha 7): MaGeCK Score 0.992
- CLMP (CXADR like cell adhesion molecule): MaGeCK Score 0.995
- POGLUT1 (protein O-glucosyltransferase 1): MaGeCK Score 0.997
- BTRC (beta-transducin repeat containing E3 ubiquitin protein ligase): MaGeCK Score 0.998
- PTPRK (protein tyrosine phosphatase receptor type K): MaGeCK Score 0.999
- TSPAN31 (tetraspanin 31): MaGeCK Score 0.999

Cells: CD8+ T s (primary-derived) (Regulatory T cell)
Setup: Timecourse, 14 Days
Phenotype: protein/peptide accumulation
